Organism: Mus musculus
Source: Enrichr library HDSigDB Mouse 2021
Set type: gene signatures collected for Huntington's disease research
Resource: https://www.hdinhd.org/

Genes (117):
- Arl2bp (ADP-ribosylation factor-like 2 binding protein)
- E2f2 (E2F transcription factor 2)
- Igdcc4 (immunoglobulin superfamily, DCC subclass, member 4)
- Cask (calcium/calmodulin dependent serine protein kinase)
- Uqcrfs1 (ubiquinol-cytochrome c reductase, Rieske iron-sulfur polypeptide 1)
- Slitrk3 (SLIT and NTRK-like family, member 3)
- Dbn1 (drebrin 1)
- Cideb (cell death-inducing DNA fragmentation factor, alpha subunit-like effector B)
- Pcsk9 (proprotein convertase subtilisin/kexin type 9)
- Firre (functional intergenic repeating RNA element)
- Tnfrsf19 (tumor necrosis factor receptor superfamily, member 19)
- Hspa1l (heat shock protein 1-like)
- Pard6g (par-6 family cell polarity regulator gamma)
- Amh (anti-Mullerian hormone)
- Izumo2 (IZUMO family member 2)
- Sms (spermine synthase)
- Ddx6 (DEAD-box helicase 6)
- Tigd5 (tigger transposable element derived 5)
- Sat1 (spermidine/spermine N1-acetyl transferase 1)
- Myh14 (myosin, heavy polypeptide 14)
- Gstm2 (glutathione S-transferase, mu 2)
- Hapln1 (hyaluronan and proteoglycan link protein 1)
- Fryl (FRY like transcription coactivator)
- Sry (sex determining region of Chr Y)
- Arrdc3 (arrestin domain containing 3)
- Ugt3a2 (UDP glycosyltransferases 3 family, polypeptide A2)
- Paqr6 (progestin and adipoQ receptor family member VI)
- Iftap (intraflagellar transport associated protein)
- Pcdh18 (protocadherin 18)
- Inpp5f (inositol polyphosphate-5-phosphatase F)
- Fos (Fos proto-oncogene, AP-1 transcription factor subunit)
- Cbln1 (cerebellin 1 precursor protein)
- Sipa1l2 (signal-induced proliferation-associated 1 like 2)
- Slc15a4 (solute carrier family 15, member 4)
- Ripor2 (RHO family interacting cell polarization regulator 2)
- Pls3 (plastin 3 (T-isoform))
- Fam217b (family with sequence similarity 217, member B)
- Prkab1 (protein kinase, AMP-activated, beta 1 non-catalytic subunit)
- Lhfpl4 (lipoma HMGIC fusion partner-like protein 4)
- Nmral1 (NmrA-like family domain containing 1)
- Pola1 (polymerase (DNA directed), alpha 1)
- Morf4l2 (mortality factor 4 like 2)
- Plp1 (proteolipid protein (myelin) 1)
- Ofd1 (OFD1, centriole and centriolar satellite protein)
- Gdf3 (growth differentiation factor 3)
- Akap13 (A kinase anchor protein 13)
- Trdmt1 (tRNA aspartic acid methyltransferase 1)
- Ndufaf7 (NADH:ubiquinone oxidoreductase complex assembly factor 7)
- Gna14 (guanine nucleotide binding protein, alpha 14)
- Prrg1 (proline rich Gla (G-carboxyglutamic acid) 1)
- Anxa9 (annexin A9)
- Psmd5 (proteasome (prosome, macropain) 26S subunit, non-ATPase, 5)
- Zfp2 (zinc finger protein 2)
- Zbtb9 (zinc finger and BTB domain containing 9)
- Klhl4 (kelch-like 4)
- Kdm6a (lysine (K)-specific demethylase 6A)
- Cryge (crystallin, gamma E)
- Pkib (protein kinase inhibitor beta, cAMP dependent, testis specific)
- Nhs (NHS actin remodeling regulator)
- Pcdh8 (protocadherin 8)
- Tspan6 (tetraspanin 6)
- Gstm7 (glutathione S-transferase, mu 7)
- Pck2 (phosphoenolpyruvate carboxykinase 2 (mitochondrial))
- Lamp5 (lysosomal-associated membrane protein family, member 5)
- Hs6st2 (heparan sulfate 6-O-sulfotransferase 2)
- Ocrl (OCRL, inositol polyphosphate-5-phosphatase)
- Rps4x (ribosomal protein S4, X-linked)
- Lemd1 (LEM domain containing 1)
- Emc10 (ER membrane protein complex subunit 10)
- Mpzl2 (myelin protein zero-like 2)
- Ap1s2 (adaptor-related protein complex 1, sigma 2 subunit)
- Reps2 (RALBP1 associated Eps domain containing protein 2)
- Dnaja4 (DnaJ heat shock protein family (Hsp40) member A4)
- Meis2 (Meis homeobox 2)
- Gabrp (gamma-aminobutyric acid type A receptor subunit pi)
- Drc4 (dynein regulatory complex subunit 4)
- Disp1 (dispatched RND transporter family member 1)
- Ctsf (cathepsin F)
- Isoc1 (isochorismatase domain containing 1)
- Ccn3 (cellular communication network factor 3)
- Sox21 (SRY (sex determining region Y)-box 21)
- Chst9 (carbohydrate sulfotransferase 9)
- Syt11 (synaptotagmin XI)
- Klhl14 (kelch-like 14)
- Uty (ubiquitously transcribed tetratricopeptide repeat containing, Y-linked)
- Atp11c (ATPase, class VI, type 11C)
- Tcerg1l (transcription elongation regulator 1-like)
- Hpdl (4-hydroxyphenylpyruvate dioxygenase-like)
- Gucy2c (guanylate cyclase 2c)
- Fbxo17 (F-box protein 17)
- Nup62cl (nucleoporin 62 C-terminal like)
- Wdr72 (WD repeat domain 72)
- Nap1l3 (nucleosome assembly protein 1-like 3)
- Clec11a (C-type lectin domain family 11, member a)
- Lrrn1 (leucine rich repeat protein 1, neuronal)
- Gstm5 (glutathione S-transferase, mu 5)
- Ppp1r1a (protein phosphatase 1, regulatory inhibitor subunit 1A)
- Pir (pirin)
- Ctps2 (cytidine 5'-triphosphate synthase 2)
- Pudp (pseudouridine 5'-phosphatase)
- Ccdc160 (coiled-coil domain containing 160)
- Golga2 (golgin A2)
- Shisa3 (shisa family member 3)
- Bcl2l10 (Bcl2-like 10)
- Med14 (mediator complex subunit 14)
- Lrat (lecithin-retinol acyltransferase (phosphatidylcholine-retinol-O-acyltransferase))
- Hand1 (heart and neural crest derivatives expressed 1)
- Cox7a1 (cytochrome c oxidase subunit 7A1)
- Pif1 (PIF1 5'-to-3' DNA helicase)
- Polr1c (polymerase (RNA) I polypeptide C)
- Cdh6 (cadherin 6)
- Guca1a (guanylate cyclase activator 1a (retina))
- Psmd10 (proteasome (prosome, macropain) 26S subunit, non-ATPase, 10)
- Bnipl (BCL2/adenovirus E1B 19kD interacting protein like)
- Grpr (gastrin releasing peptide receptor)
- Efna1 (ephrin A1)
- Rbm14 (RNA binding motif protein 14)

Set: Friedreich Ataxia iPSCs Expression Vs Control iPSCs GSE22651
Study: GSE22651
